# NR2F2 KO MOUSE GSE46496 CREEDSID GENE 2412 UP

Organism: Mus musculus (genes given as human orthologs)
Source: ChEA3 benchmark signatures
Content: genes that go up after a single transcription factor is knocked out, knocked down or overexpressed (GEO study)

Genes (274):
ABCC9, ACADL, ACADM, ACADVL, ACO2, ACOT13, ACTA2, ACTC1, ADSS1, ANK1, ANKRD1, APOBEC2, APOO, ART3, ASB11, ASB15, ASB2, ATP5F1D, ATP5IF1, ATP5MC1, ATP5MF, ATP5PB, ATP5PD, ATP5PO, B2M,
BCAP29, BSG, C1QA, C1QB, C1QBP, C4B, CAT, CCN2, CCND2, CD36, CD81, CDH2, CEBPB, CENPF, CHCHD2, CISD1, CKMT2, COQ8A, COX14, COX4I1, COX6B1, COX6C, COX7A1, COX8BP, CP,
CS, CSF1R, CST3, CTSS, CXCL13, CYC1, CYCS, CYP4B1, DCN, DDIT4, DECR1, DPEP1, DPT, DRD2, DSP, DSTN, DUSP1, ECH1, ECHS1, ECI1, EEF1A2, EHD4, EMC2, ENO3, EPHX2,
ETFA, ETFB, ETFDH, FABP3, FABP4, FAM162A, FBLIM1, FBN2, FGF1, FGF13, FGL2, FHL2, FHOD3, FKBP3, FLNB, FSD2, FTH1, GAPDH, GASK1B, GDPD3, GHR, GOT1, GOT2, GPIHBP1, GPR22,
GPRASP3, GPX4, GSTO1, GUK1, H1-2, H2BC13, H2BC4, HADH, HADHA, HADHB, HCFC1R1, HFE, HK1, HOPX, HRC, HSDL2, HSPB6, IDH2, IDH3G, IGFBP3, IGFBP7, IL15, INMT, IRX3, IRX5,
ITGB1BP2, ITGB5, IVNS1ABP, JAM2, KCNE5, KLHDC1, LCLAT1, LDHA, LDHB, LGALS1, LGALS3, LHFPL6, LIMCH1, LMO2, LMOD2, LMOD3, LRRC2, LSM3, LUM, LY86, MACROD1, MB, MDH2, METTL9, MGP,
MICOS10, MID1IP1, MOV10L1, MPC1, MPPED2, MRPS34, MSRB1, MTFP1, MYBPC3, MYH7, MYL2, MYL3, MYLK3, MYOM2, MYOZ2, MYZAP, NACA, NAP1L5, NDNF, NDRG4, NDUFA10, NDUFA11, NDUFA13, NDUFA3, NDUFA5,
NDUFA6, NDUFA8, NDUFA9, NDUFAB1, NDUFB10, NDUFB5, NDUFB6, NDUFB7, NDUFB8, NDUFB9, NDUFS2, NDUFS3, NDUFS5, NDUFS6, NDUFV1, NEAT1, NEBL, NME2, NPPB, NR4A1, NRP1, NRTN, NTN1, OGN, OXCT1,
PABIR2, PALLD, PARM1, PFKM, PFN1, PHLDA1, PKIG, PKM, PLIN5, PLN, POLR1E, POPDC2, PPIP5K2, PPP1R14C, PRDX3, PRDX5, PRKACA, PRKAR1A, PRPF19, PSCA, RABGAP1L, RBP1, RBP7, RGS2, RGS5,
RHOB, RPS2, S100A1, SARAF, SDC4, SDHB, SDHD, SELENOP, SELENOW, SEPTIN7, SFRP2, SGK1, SLC16A1, SLC16A12, SLC25A11, SLC25A13, SLC6A6, SLIT2, SMDT1, SMYD2, SOD2, SPARCL1, SPRYD7, SRGN, SULT1A1,
TCAP, TCP11L2, TECR, TECRL, TENT5A, TESC, THBS4, TIMM10, TIMM17A, TIMM23, TMX1, TNNT1, TNNT2, TPI1, TPM1, TUBA4A, TUBA8, UQCR11, UQCRB, UQCRC1, UQCRC2, UQCRFS1, VSIG4, YAE1
